AE-74-SQ33_0.01uM
Homo sapiens, Harmonizome dataset NIBR DRUG-seq U2OS MoA Box Gene Expression Profiles

Dose=0.01uM, Pralnacasan, Caspase 1 (IL-1beta Converting Enzyme) Inhibitors targeting CASP1 (Novartis, 153270)

Link: https://pubchem.ncbi.nlm.nih.gov/compound/153270
Set type: drug perturbation
Association: gene-drug perturbation associations by differential expression of gene following drug perturbation
Measurement: gene expression by RNA-seq

Decreased expression (3):
- LRP10 (LDL receptor related protein 10)
- TFPT (TCF3 fusion partner)
- TRIM47 (tripartite motif containing 47)
